Hoxb4 induction mouse GSE9044 sample 165
Mus musculus, Enrichr library Gene Perturbations from GEO

Study: GSE9044
Set type: genes differentially expressed after knockdown, knockout, mutation or overexpression of the named gene
Resource: http://www.ncbi.nlm.nih.gov/geo/

Up-regulated or higher (363):
Aamp, Acat3, Aco2, ADSS, Akirin2, Akr1a1, Aldh9a1, Aplnr, Aplp2, Apoe, Arf1, Arhgdia, Arpc4, Arrdc3, Asah1, Asns, Atp5f1a, Atp5f1b, Atp5f1d, Atp5mc2, Atp5mc3, Atp5mk, Atp6v0c, Atp6v0d1, Atp6v0e,
Atp6v1f, Atraid, AW549877, Bambi, Banf1, BC031181, Bex2, Bex3, Bex4, Bsg, Btf3, Ca14, Cachd1, Capn6, Capns1, Caprin1, Carm1, Cct5, Cct6a, Cd151, Cd24a, Cdc34, Cdc37, Cdk2ap1, Cdk4,
Chchd1, Chmp4b, Chsy1, Chtf8, Chtop, Cited2, Cldn6, Cnih1, Cnot1, Cnpy2, Col18a1, Col2a1, Col4a1, Col4a2, Cops6, Coro1b, Cox5a, Cox6a1, Cox8a, Cpne1, Cpsf1, Crabp1, Crabp2, Crtap, Csnk2b,
Csrp1, Cst3, Cstf2t, Ctbp1, Ctnnb1, Ctsd, Ctsl, Cyb5a, Cyb5r4, Cyth2, Dact1, Dbn1, Dctn2, Ddb1, Ddx39b, Degs1, Dnpep, Dpy30, Drap1, Dynlrb1, Dynlt1a, Echs1, Eef2, Eid1, Eif1b,
Eif3b, Eif3d, Eif3f, Eif4a1, Eif4b, Eif4ebp1, Eif6, Emb, Emc10, Eno1b, Erdr1x, Ero1a, Fasn, Fbln1, Fdps, Fiz1, Fkbp1a, Fkbp8, Flna, Fn1, Fscn1, Fstl1, Fth1, Fus, Fzd2,
Fzr1, Gabarap, Galk1, Gars1, Get3, Gga2, Glrx5, Glud1, Gm12191, Gm12508, Gm3150, Gnb2, Gng10, Gng5, Got1, Gpc3, Gpx1, Gpx3, Gpx4, Grcc10, Gsta4, Gstp1, H2ax, H3f5, Hdac1,
Hexa, Higd2a, Hint1, Hmga1b, Hmga2, Hnrnpf, Hnrnpm, Hsbp1, Hsd11b2, Hsp90ab1, Hspd1, Iars1, Id2, Ifitm1, Ifitm2, Igf2, Igfbp4, Ilk, Ipo9, Iscu, Isyna1, Itm2c, Bri3, Jpt2, Kdm1a, Lamp1,
Laptm4a, Ldb1, Ldha, LOC100503055, Lrp10, Lsm2, Lsm4, Maged1, Magoh, Map7d1, Mapk3, Marcksl1, Mcm7, Mdk, Mest, Mlf2, Mogat2, Mogs, Morf4l1, Mrfap1, Mrpl12, Msx1, Mt2, Psap, Mtch1, Naa10,
Naca, Nars1, Nbdy, Ndufa1, Ndufa7, Ndufb5, Ndufb9, Ndufv1, Nedd8, Nelfb, Nherf1, Nhp2, Nop10, Nptn, Nt5dc2, Oaz1, Oaz1-ps, Odc1, Ogt, Ost4, Pabpc4, Pcbp1, Pcdhga10, Pfkl, Pgam1,
Pgam5, Pgls, Phf10, Phf23, Phlda2, Phldb2, Phpt1, Pin1, Pkm, Plin2, Polr2g, Ppic, Ppm1g, Ppp1ca, Ppp2r1a, Ppp4c, Ppp4r1, Prdx6, Prelid1, Prkcsh, Prpf8, Psat1, Psmb7, Psmd2, Psmd8,
Ptbp1, Ptch1, Pxdn, Rab11a, Rab18, Rab5if, Rabac1, Rack1, Rbm3, Rbpms2, Rcor2, Rgl2, Rhoa, Rnaset2b, Rnd2, Rnf145, Rpl10a, Rpl17-ps10, Rpl17-ps9, Rpl22, Rpl22l1, Rpl23a, Rpl27a, Rpl28, Rpl31-ps12,
Rpl31-ps17, Rpl36, Rpl36al, Rpl37a, Rplp0, Rplp1, Rplp2, Rps10, Rps11, Rps14, Rps18-ps6, Rps21, Rps23, Rps24, Rps27a, Rps7, Rps8, Rtcb, S100a11, Sap18b, Scd2, Selenow, Senp3, Septin9, Serpinh1,
Sap130, Sf3b4, Sfrp2, Sh3bgrl3, Slc25a11, Slc25a3, Slc25a5, Slc38a4, Slc3a2, Smdt1, Snrnp27, Snrnp40, Snrpb, Snx2, Snx3, Spcs1, Spin2c, Sqstm1, Srm, Srrt, Srsf2, Srsf5, Srsf9, Ssna1, Ssrp1,
Stard8, Strn4, Supt5, T, Taf10, Tbrg1, Tceal8, Thap12, Timm17a, Timm8b, Tmem165, Tmem256, Tmem88, Tomm40, Tomm5, Tomm6, Tpi1, Trappc1, Trim28, Tsen34, Txndc5, Ube2d3, Ubxn1, Uqcrc1, Uqcrh,
Usp11, Usp5, Vasp, Vcp, Vim, Vps35, Washc5, Xpnpep1, Ykt6, Ywhaq, Zfp362

Down-regulated or lower (237):
Rpl13a, Hmgb1, Hnrnpa1, Rpl9, Ccnd2, Dstn, Zmat3, Sox11, Anp32b, Jarid2, Apcdd1, Gas2l3, Psmd14, Gm13363, Idi1, Set, Gm8203, Otx2, Rpl3, Morf4l1-ps1, Gnl3, Fen1, Rbmxl1, Capza1, Chchd2,
Bcl2l11, Abi2, Ptma, Rab5a, Fabp7, Sinhcaf, Nme2, Lin28a, Nudt21, Ppp1cc, Rhoq, Cdc20, Frem2, Plod2, Pawr, Rpl36a, Mtm1, Mdh2, Rpl26, Psmc5, A430108E01RIK, Sumo1, Hmgn3, Ptges3, Nrep,
Rps26, Acat2, Sod1, 1110059E24Rik, Gm8225, Srsf3, Rps17, Rps15a, Mid1, Hba-x, Cldn12, Gja1, Rps4l, Hmgcs1, Psma5, Rpl35a, Ubc, Gm10268, Eef1d, Pgk1, Lrrc8b, Sh3bgrl, Impdh2, Ftl1, Rpl38,
Ccnl1, Cks2, Cacybp, Slc2a1, Cnbp, Fnip2, Rpl15, Tmem230, Trim71, Cdca8, Ndufv2, Mki67, Sulf2, Rps27l, Sap30, LOC100503721, Hspa8, Hnrnpa3, Fam162a, Lamtor3, Hba-a1, Rps25, Lpar6, Dek, Rpl6,
LOC630855, Snhg6, LOC100504949, Flrt3, Ccng1, Shisa2, Tceal9, Mff, Tdg, Pttg1, Ect2, Snai2, Gm19579, Exosc7, Actg1, Ptn, Zfp871, Hnrnpa2b1, Rpl14, Rpl13, Rnps1, Hspa1b, Gm6788, Clk1, Rps15,
H2ac23, Npm1, Rpsa, Rpl18a, Gm10269, Polr2m, Phlda1, Gm11847, Psmc4, Rpl7a, Tmsb4x, Tvp23b, Zwilch, Slc2a3, Ajuba, Srp19, Rmst, Gm9790, Nudcd2, 2810427A07Rik, Rpl8, Psmb6, Myl12a, Amotl2, Mrpl39,
Scd1, U2af1, Rpl19, Bpnt2, Ubb-ps, Eif3e, Rpl12, Rpl14-ps1, Vdac1, Bnip3, B230214O09Rik, Insig1, Srsf1, Rpl35, Nsfl1c, Gm3373, Spcs3, Gm6402, Snrpf, Hpf1, Lrrc40, Rpl11, Psmb4, GM19420, Aprt,
Snhg8, Dusp6, Elovl5, Hmgb2, Ndufa13, Malat1, Psma7, Rpl7, Dhx15, Pbdc1, Manf, Gmnn, Cct7, Gm13430, Hbb-bh1, Tcp1, Nckap1, Cdk1, Ep300, Pde3b, Hadh, Hk2, Tubb2b, Rpl39-ps1, Serpine2,
Psmb3, Eef1a1, Smc4, GM3601, Calm2, Cct4, Srrm2, Gm5805, Tpm1, Bhlhb9, Luc7l3, Nucks1, Rpl4, Vbp1, B130021B11Rik, Bex1, Sox2, Gm4076, Hspa5, Cbx3, Tagln, Gm2897, Casp8ap2, A730062M13Rik, Rpl27,
Ybx1, Trp53inp1, Tjp1, Fem1b, Ppia, Tuba1a, Pfdn6, Rpl18, Mir17hg, Paip2, Sp1, Hmgb3
